# Antipyrine-1500 mg/kg in CMC-Rat-Kidney-5d

Organism: Rattus norvegicus
Source: Enrichr library DrugMatrix
Set type: genes differentially expressed in rat or human cells and tissues after a compound
Resource: https://ntp.niehs.nih.gov/drugmatrix/

Up-regulated or higher (299):
Timm10 Pdzk1ip1 Nr2f6 Calm2 Psat1 Dusp7 Stau1 Nfib Eif3h Rps17 Ran Memo1 Slc7a9 Akr1b1 Glyatl2 Sub1 Ndufb7 Rpsa Plekhb2 Ugt2b15 Nptn Atp5f1c Dock8 Glul Npm1
Vamp2 Ggh Krcc1 Scoc Cth Hypk Cept1 Ybx3 Tagln2 Cyp4a8 Rarres2 C1galt1c1 Sephs2 Gchfr Nnt G0s2 Ehd1 Man2c1 Acox1 Hnmt Psma6 Gpx3 Cnn3 Popdc2 Rfk
Gc Gclc Tmem134 Dnpep Hsbp1 Canx Cct2 Hnrnpk Fads1 Rbp1 Bcap31 Ywhae Park7 Gsta2 Avpr2 Commd6 Apoa1 Fgf9 Upb1 Sult1e1 Calb1 As3mt Lypla1 Yipf4 Pfdn5
Col4a5 Rps8 Nudt7 Trak2 Chchd3 Tceal8 Eef1b2 C5h1orf210 Hspa8 Prdx2 Mtmr6 Ncbp1 Atp5mf Tomm20 Ddc Akr7a3 Selenoh Cyp3a18 Bles03 Ewsr1 Fmo3 Sult1c2a Pxmp2 Acly Serpina3c
Ndufa5 Alas2 Hip1r Pgcka1 Slc4a1 Mrpl53 Adhfe1 Fmc1 Sdhd Ugp2 Rps10 Timm23 Itih3 Atp5mc2 Use1 Prdx1 Calml4 Hmga2 Rpl29 Spp1 Ppfibp1 Mgst1 Sec61a2 Fabp1 Hibadh
Coro7 Gstm1 Gsta3 Dyrk2 Mdh2 Strap Comt Tgoln2 Rpl13a Psma5 Inhbe Sod1 Rab5if Mxd4 Atp6v0b Arl6ip5 Brk1 Hsd11b2 Vps29 Zfyve21 Ndufs6 P4hb Actr10 Sh2b1 Tmed2 Sorbs1
Apcs Slc15a1 Polr2g Mtss1 Apoa2 Rida Prodh2 Rdh16 Ndrg1 Eci3 Uqcrh Cryab Cyp3a23-3a1 Mrpl17 Defb1 Nop10 Ciao2a Aldh3a2 Alb Gsr Ndufs2 Washc3 Hadh LOC690109 Smim26
Rpl35a Fbxw5 Glrx3 Adtrp Rbbp7 Son Etfb Rps5 Cggbp1 Prkar1a Itgb1 Zranb2 Hnrnpm Tprkb Prelid1 Umod Atp1b1 Hmgb1 Scd2 Txn1 Chpt1 Pabir1 Snx2 Clta Psma2
Ltap1 LOC685548 Cldnd1 Slco1a8 Mtpn Kcna2 Tacr1 Sostdc1 Mrps28 Nrep Cdo1 Cryz Smad5 Nme2 Ciao2b Btf3l4 S100a4 Ndufa3 Ndufv2 HIAT1 Psmb4 G6pc1 Gstp1 Plaat3 Zc3h15-ps3
Gdi2 Retreg1 Sult2a2 Vdac3 Atp6v1f Adora3 Acsl3 Hspe1 Atp5mc1 Pecr Hsd17b10 Olfml1 Timm8a1 Nlgn2 Paics Dusp11 Cstb Slc40a1 Ermp1 Aspa Selenop Gclm Prph Mtx2 Nherf1
Hp Dcn Hrg Hspa5 Fbxo22 Mrps35 Cyp2c6 Gatm Rpl23 Ndfip1 Ptcd3 Pts LOC103690178 Cltc Zfp638 Ehhadh Cbs Fibp Mmp14 Lyz2 Tspan12 Slc25a30 Aldh6a1 Pck1 Ssr3
Selenof Ephx2 Tmbim6 RGD1565157 Cdh1 Mrpl15 Pgrmc1 Atp5f1a Cox7b Ankrd13c Nptxr Chd1l Echs1 Rpl32 Abhd17c Amfr Ldhal1 Slc37a4 Apoc1 Smim7 Isca1 Tmem50a Mrps5

Down-regulated or lower (301):
S100a1, Slc3a1, Tatdn2, Abhd14a, Psmd3, Plpp2, Rnf19a, Ldhb, Hbs1l, Slc22a2, Ap2m1, Isoc2b, Psmc4, Gar1, Sumo3, Cd63, Plac8, Lage3, Cyp51, Slc19a1, Sparc, Fth1, Plbd2, Bckdhb, Tln1,
Retsat, Hexa, Cops4, Pgam1, Wbp2, Etnk1, Jade1, Pgap6, Furin, Atp5po, Armc10, Csrp1, Tmlhe, Nit1, Cox7a2l, Lmcd1, Tns1, Scnm1, Uso1, Hao2, Slc48a1, Acadm, Pqbp1, Ctbp1, Mpc1,
Rab11a, Pxmp4, Tmem252, Pnp, Copz1, Tcp1, Tff3, Atp5f1d, Tsc22d1, Glyr1, Mpst, Rab17, Tm9sf2, Mbd3, Dst, Gyg1, Cox5a, Acsm2, Bckdk, Atp6v1c1, Trappc1, Spp2, Btf3, Cnpy3, Cx3cl1,
Fuom, Ltbp4, Sptbn1, Vps25, Plau, Nedd8, Rpl10, Mrps16, Neurl2, Fahd1, Tnip1, Ndufb10, Slc7a7, Ahcy, HIST1H4B, Ibsp, Mrpl28, Nlrp6, Pah, Adam15, Rras2, Rnpep, H1f0, Mat2b, Alad,
Tubb5, Ppp2cb, Enpep, Manba, RT1-Da, Mrps12, Igfbp2, Usp2, Pbld1, Atp6ap2, Srrm2, Ubqln1, Cxcl12, Abhd14b, Dek, Ndufb8, Alkbh3, Copb2, Slc7a12, Herpud1, Slc17a5, Maf1, PTHR1, Lrp2, Rtl8a,
Psmd2, Sar1b, Dhrs11, Arl2bp, Lrpap1, Cela1, Uap1l1, Pnrc1, Nudt4, Bsg, Rpl10a, Plcg1, Slc22a18, Cbx6, Rpl12, Espn, Atrnl1, Cotl1, Gfm1, Calm3, C13h1orf115, Lgals3bp, Mgll, Tmed7, Dpp7,
Rab29, Usp5, Cyp2e1, Wsb2, C1qbp, Pttg1ip, Micos10, Iah1, Ren, Btbd2, LOC302085, Clk4, Ankib1, Mrfap1, Degs1, Stat3, Arpin, Slc25a10, Rps19, Septin4, Ces1c, Snrpel1, Inmt, Eif2s1, RGD1564906,
Rab11b, Crtap, Eif4g2, Scamp2, Pitpnb, Apoe, Nat8f3, Agxt2, Grhpr, Ctsh, Sert1, Erp29, Dstn, Haao, Vdac2, Snx5, Coa5, Ak3, Minpp1, Ppfia4, Psmb3, Cavin3, Ndufs7, Itm2c, Entpd4,
Csde1, Tspan3, Cd74, Smpd1, Pgm2, Dpys, Rps3a, Fkbp5, Atp5mc3, Cdhr5, Tubb4b, Trim28, Gnb1, Nap1l4, Rmnd5a, Dpp4, Kgd4, Sgta, Eef2, Xylb, Ip6k1, Ppp1ca, Rack1, Serping1, Txndc15,
Nudt16l1, Nsmce2, Ube2z, Snn, Oxa1l, Sat2, Ntmt1, Rela, Cdipt, Xylt1, Pnpla2, Ppp2ca, Ndufb11, Sdhb, Thnsl2, Epcam, Kdelr1, Taldo1, Klf9, Ccni, Wdr83os, Aadat, Tmem14c, Gstt3, Immt,
Acy1, Nr2f2, Rps6, Dio1, Tst, Rock2, Gspt1, Gal, Wfdc2, Ninj1, Acaa2, Dhrs1, Arid2, Fbxo9, Hspb6, Swi5, Ccdc47, Mtarc2, Ptgds, Isyna1, Mrps25, Slc6a8, Cops9, Fmo1, Cndp1,
Rnf114, Aspg, Eif5, Clcnka, Akr1a1, Ctdsp1, Bri3, Cyb5a, Emc3, Dao, Rps15, Rpl39, Odc1, Plpp3, Cltrn, Rin2, Gng13, Puf60, Srsf5, Cisd1, Cog2, Acss2, Prkg2, Tmem176a, Tpcn1,
Samm50
